Gene list: CRCGN015_MCF10A.WT.HP_24H:D08
Species: Homo sapiens
Database: Harmonizome dataset Carcinogenome Chemical Perturbation Carcinogenicity Signatures
Description: 2,4-dinitrotoluene 33.32 um perturbation at 24 h in MCF10A.WT.HP (Carcinogenome)
Set type: small molecule perturbation
Association: gene-small molecule perturbation associations by differential expression of gene following small molecule perturbation
Measurement: gene expression by L1000 assay

Increased expression (26):
MEF2C, AGR2, PACSIN3, SPAG4, AGL, MYH3, MAMLD1, ACAA1, MYL1, MYL11, GNA15, MYF6, SLC25A13, TNNI1, COMP, MYH8, KLHL41, CSRP3, MYOT, TPM3, STAP2, EPHB2, WIF1, TNNC2, ACTA1,
SMPX

Decreased expression (9):
HMG20B, BAG3, NPDC1, PCCB, TXNDC9, PCNA, RNF167, MPC2, RALGDS
